Organism: Homo sapiens
Source: DSigDB
Evidence: expression signature from Connectivity Map microarrays

Down in HL60 cells (16):
ATP13A3, CD300A, CXCL8, DDX3X, FKBP5, GNA13, IL1R2, LSS, NAG18, PRB1, RNF6, SS18, STX16, TRDV3, TWF1, TWSG1

Down in PC3 cells (1):
- APP (amyloid beta precursor protein)

Compound: cinoxacin
